Gene list: CPC004 HCC515 24H-dcpib-10.0
Species: Homo sapiens
Database: Enrichr library LINCS L1000 Chem Pert
Set type: genes differentially expressed after treatment with a drug or compound
Resource: https://clue.io/

Up-regulated or higher (92):
- ABCE1 (ATP binding cassette subfamily E member 1)
- ACTL7A (actin like 7A)
- ADD3 (adducin 3)
- ALDH1A3 (aldehyde dehydrogenase 1 family member A3)
- ALOX5AP (arachidonate 5-lipoxygenase activating protein)
- BRD3OS (BRD3 opposite strand)
- C2CD5 (C2 calcium dependent domain containing 5)
- CAPN10 (calpain 10)
- CCDC91 (coiled-coil domain containing 91)
- CNOT3 (CCR4-NOT transcription complex subunit 3)
- CNOT8 (CCR4-NOT transcription complex subunit 8)
- COPS7B (COP9 signalosome subunit 7B)
- COPS8 (COP9 signalosome subunit 8)
- CPSF4 (cleavage and polyadenylation specific factor 4)
- CRTAP (cartilage associated protein)
- CTSS (cathepsin S)
- CTSZ (cathepsin Z)
- DBI (diazepam binding inhibitor, acyl-CoA binding protein)
- DDX4 (DEAD-box helicase 4)
- FOXM1 (forkhead box M1)
- GABPB1 (GA binding protein transcription factor subunit beta 1)
- GAPDH (glyceraldehyde-3-phosphate dehydrogenase)
- GCLC (glutamate-cysteine ligase catalytic subunit)
- GGCX (gamma-glutamyl carboxylase)
- GMFB (glia maturation factor beta)
- GNAI1 (G protein subunit alpha i1)
- GNAI3 (G protein subunit alpha i3)
- HNRNPA3 (heterogeneous nuclear ribonucleoprotein A3)
- IFI44L (interferon induced protein 44 like)
- IGHM (immunoglobulin heavy constant mu)
- IL27RA (interleukin 27 receptor subunit alpha)
- INHBA (inhibin subunit beta A)
- INTS9 (integrator complex subunit 9)
- IPO7 (importin 7)
- ITGA2 (integrin subunit alpha 2)
- ITGA4 (integrin subunit alpha 4)
- ITPKC (inositol-trisphosphate 3-kinase C)
- ITSN2 (intersectin 2)
- JPT2 (Jupiter microtubule associated homolog 2)
- JUN (Jun proto-oncogene, AP-1 transcription factor subunit)
- KCNK5 (potassium two pore domain channel subfamily K member 5)
- KLHL9 (kelch like family member 9)
- KNG1 (kininogen 1)
- LOC100508797
- LSM14A (LSM14A mRNA processing body assembly factor)
- MAN2B1 (mannosidase alpha class 2B member 1)
- MAPK1IP1L (mitogen-activated protein kinase 1 interacting protein 1 like)
- MARS1 (methionyl-tRNA synthetase 1)
- MVB12B (multivesicular body subunit 12B)
- MYCBP2 (MYC binding protein 2)
- NALF2 (NALCN channel auxiliary factor 2)
- NCR1 (natural cytotoxicity triggering receptor 1)
- NOP56 (NOP56 ribonucleoprotein)
- NPBWR2 (neuropeptides B and W receptor 2)
- NPRL3 (NPR3 like, GATOR1 complex subunit)
- NR2E3 (nuclear receptor subfamily 2 group E member 3)
- OGT (O-linked N-acetylglucosamine (GlcNAc) transferase)
- ORC1 (origin recognition complex subunit 1)
- PCBD1 (pterin-4 alpha-carbinolamine dehydratase 1)
- PGAM1 (phosphoglycerate mutase 1)
- PGRMC1 (progesterone receptor membrane component 1)
- PHC1 (polyhomeotic homolog 1)
- PID1 (phosphotyrosine interaction domain containing 1)
- PIN1P1 (peptidylprolyl cis/trans isomerase, NIMA-interacting 1 pseudogene 1)
- PNP (purine nucleoside phosphorylase)
- POLR2I (RNA polymerase II subunit I)
- PRNP (prion protein (Kanno blood group))
- PRPF18 (pre-mRNA processing factor 18)
- PTPRC (protein tyrosine phosphatase receptor type C)
- PVR (PVR cell adhesion molecule)
- RB1 (RB transcriptional corepressor 1)
- RBM48 (RNA binding motif protein 48)
- RBPMS (RNA binding protein, mRNA processing factor)
- RPS6KB1 (ribosomal protein S6 kinase B1)
- SNX11 (sorting nexin 11)
- SOS2 (SOS Ras/Rho guanine nucleotide exchange factor 2)
- TALDO1 (transaldolase 1)
- TANC2 (tetratricopeptide repeat, ankyrin repeat and coiled-coil containing 2)
- TBC1D1 (TBC1 domain family member 1)
- TCF12 (transcription factor 12)
- TCTN1 (tectonic family member 1)
- TGFB3 (transforming growth factor beta 3)
- TJAP1 (tight junction associated protein 1)
- TOR1AIP1 (torsin 1A interacting protein 1)
- TOX4 (TOX high mobility group box family member 4)
- TXNRD1 (thioredoxin reductase 1)
- VIPAS39 (VPS33B interacting protein, apical-basolateral polarity regulator, spe-39 homolog)
- WASHC3 (WASH complex subunit 3)
- WSB1 (WD repeat and SOCS box containing 1)
- YME1L1 (YME1 like 1 ATPase)
- ZNF492 (zinc finger protein 492)
- ZWILCH (zwilch kinetochore protein)

Down-regulated or lower (59):
- ACTB (actin beta)
- ADCY2 (adenylate cyclase 2)
- AIMP2 (aminoacyl tRNA synthetase complex interacting multifunctional protein 2)
- ALPG (alkaline phosphatase, germ cell)
- AP3S2 (adaptor related protein complex 3 subunit sigma 2)
- ARPC4 (actin related protein 2/3 complex subunit 4)
- ART3 (ADP-ribosyltransferase 3 (inactive))
- ATP2B1 (ATPase plasma membrane Ca2+ transporting 1)
- BABAM2 (BRISC and BRCA1 A complex member 2)
- BAHCC1 (BAH domain and coiled-coil containing 1)
- BATF (basic leucine zipper ATF-like transcription factor)
- BCAT1 (branched chain amino acid transaminase 1)
- CASP10 (caspase 10)
- CBLB (Cbl proto-oncogene B)
- CCDC33 (coiled-coil domain containing 33)
- CCDC40 (coiled-coil domain 40 molecular ruler complex subunit)
- CD47 (CD47 molecule)
- CHD7 (chromodomain helicase DNA binding protein 7)
- CLN8 (CLN8 transmembrane ER and ERGIC protein)
- COL8A1 (collagen type VIII alpha 1 chain)
- COPZ2 (coat protein complex I subunit zeta 2)
- CORO1A (coronin 1A)
- CREBBP (CREB binding lysine acetyltransferase)
- CRY2 (cryptochrome circadian regulator 2)
- DCP1A (decapping mRNA 1A)
- DCPS (decapping enzyme, scavenger)
- DPYD (dihydropyrimidine dehydrogenase)
- DSG2 (desmoglein 2)
- EHD1 (EH domain containing 1)
- ESRP2 (epithelial splicing regulatory protein 2)
- F11R (F11 receptor)
- GABRA4 (gamma-aminobutyric acid type A receptor subunit alpha4)
- GHITM (growth hormone inducible transmembrane protein)
- GOLGB1 (golgin B1)
- GOLPH3L (golgi phosphoprotein 3 like)
- GPRASP3 (G protein-coupled receptor associated sorting protein family member 3)
- GRM1 (glutamate metabotropic receptor 1)
- GYG2 (glycogenin 2)
- HCN2 (hyperpolarization activated cyclic nucleotide gated potassium and sodium channel 2)
- HHEX (hematopoietically expressed homeobox)
- HOXA10 (homeobox A10)
- HPCAL4 (hippocalcin like 4)
- HSD17B12 (hydroxysteroid 17-beta dehydrogenase 12)
- MISP (mitotic spindle positioning)
- NOSIP (nitric oxide synthase interacting protein)
- NXT1 (nuclear transport factor 2 like export factor 1)
- OXA1L (OXA1L mitochondrial inner membrane insertase)
- PGM1 (phosphoglucomutase 1)
- PRB1 (proline rich protein BstNI subfamily 1)
- PSMC6 (proteasome 26S subunit, ATPase 6)
- PTGS1 (prostaglandin-endoperoxide synthase 1)
- PVRIG (PVR related immunoglobulin domain containing)
- RFNG (RFNG O-fucosylpeptide 3-beta-N-acetylglucosaminyltransferase)
- SIRT5 (sirtuin 5)
- SOX4 (SRY-box transcription factor 4)
- ZNF287 (zinc finger protein 287)
- ZNF862 (zinc finger protein 862)
- ZNF91 (zinc finger protein 91)
- ZSCAN12 (zinc finger and SCAN domain containing 12)
